# BRD-K01121114_AT-MLPCN CSC-006_RMUGS_6.0_h_10.0_um

Organism: Homo sapiens
Source: Harmonizome dataset LINCS L1000 CMAP Signatures of Differentially Expressed Genes for Small Molecules
Set type: small molecule perturbation
Association: gene-small molecule associations by differential expression of gene following small molecule perturbation
Measurement: gene expression by L1000 assay

Increased expression (39):
1060P11.3, ABLIM1, ADGRG2, AGTR1, BIN1, C3, CCL2, CLU, CRTC3, DDIT4, DDX3Y, EIF1AY, IER3, ITM2A, JUN, KCNJ16, KDM5D, KLK5, KRT17, MATN2, MELK, MRPS2, MYC, NEB, NFKBIA,
NIBAN1, NSDHL, PALMD, PLA2G4A, PLPP1, PMAIP1, PRKCQ, PROM1, RBPMS, RPS4Y1, SFRP1, TESC, TIPARP, TNFAIP3

Decreased expression (25):
SELENOP, GDPD5, FABP5, CDC42, MDFIC, IGKC, IGFBP5, C6orf62, GPRC5A, IGL, CRK, CAPN2, NETO2, PPP2R5E, SMYD2, TPD52, JCHAIN, ZNF91, SELENBP1, UCHL1, MAL, SLC26A2, CXADR, GNS, CEACAM6
